Gene list: RAB3IP
Species: Homo sapiens
Database: Harmonizome dataset LINCS L1000 CMAP CRISPR Knockout Consensus Signatures
Description: RAB3A interacting protein.  (NCBI Entrez Gene Database, 117177)
Link: https://ncbi.nlm.nih.gov/gene/117177
Set type: gene perturbation
Association: gene-gene associations by differential expression of gene A following perturbation of gene B
Measurement: gene expression by L1000 assay

Increased expression (250):
IFI27 XIC IFIT1 IFI44L SMC1A GNAS CXCL12 AQP3 MX1 DEFB1 SSBP2 IFI44 PTGER4 ISG15 LAMP3 CRABP2 CLIC5 COG7 MAL CPVL SELL IFIT3 AKAP12 PAPSS2 LGALS3BP
SP110 IFI16 ANXA3 PEG10 SPRED2 SLPI MEOX2 ASS1 CASP10 RSAD2 MCL1 KLF6 PHLDA1 PDZD2 ASAP2 OAS1 MFAP5 OAS2 TWIST1 XPO7 ATF3 KLK10 MX2 TMEM140 C7
IFI6 PI3 BST2 SPON1 KLF4 BCAT1 GAB2 QPRT RIGI NPTX2 IFITM1 TNFAIP3 ACP5 HERC5 NOLC1 EGR2 MARCKS SERPINA5 MT2A CA2 TGFBR2 TRIM22 MVP IL6ST KLK7
ITGA4 GNA13 AOX1 DENND1B RRAGD BEX4 KLF9 RBMS1 TADA2A SCNN1A SAMD9 FKBP5 DNTT GALNT6 OLFML3 STON1 BBOX1 FLRT3 PITX3 TNFSF10 HSPA1A FMO1 TENT5A RNF125 ERAP2
CEACAM6 PSMA7 PDZK1IP1 KLK8 ABCG2 EXOC5 CDKN1A XAF1 NPR1 MGLL MT1E FAR2 TCTA DLST MUC16 FIS1 NFATC3 C1orf54 OAS3 LYPD1 ADGRL4 RNF167 CD200 FRMD4B TARBP1
TFAP2C CSRP2 IFIH1 PLK2 STK10 SP100 NPIPB3 CAST IRF7 ADGRL2 JMJD6 HSPD1 GLOD4 IL2RG HSD11B2 TUBB2B CDH6 UBFD1 BHLHE41 ARMCX2 KLF7 HOMER1 TRIM36 TOX F2RL1
MYH10 ID4 CLEC11A SLC2A10 NFKBIA ALDH3B2 TNS1 GCH1 AMOTL2 HERC6 IFIT5 ELL2 ARHGAP15 PDLIM2 ARMCX1 EDNRB MPPED2 THBS2 MAGED2 RAB11FIP1 ADD3 BHMT2 SLC12A2 RTP4 CD93
SLC18A1 RRAD NOX4 ZNF652 CEACAM1 ATP6V1B1 PIK3CD H2BC5 KLK6 SLC6A14 SGCE HTR2B RYBP ZMAT3 CH25H IRF9 PTEN PRKCH HOXD3 EGFL6 PMAIP1 CMAHP DPYD BTN3A3 B3GNT2
ANK2 S100A8 LGALS13 KCTD12 KLF3 ACSF2 RAB8B COPZ2 PNMA8A TP53I3 CCNG1 P4HA2 AP1S2 TFPI ITSN1 TM9SF3 SOCS2 SOX11 CDIPT DDX60 LDB2 ARPC1B SNHG32 OXA1L DOK5
ADPRM AGPS BEX3 ZBTB10 HSP90AA1 PTHLH CES1 NID1 ADH1B ZNF586 EDN3 GTF3A NELL1 ABHD4 NR4A3 CYP4B1 EIF4A1 SLC67A1 GTF2H2B PAK1 RNF144A ASAP1 FBLN5 PALLD IRF1

Decreased expression (248):
RPS4Y1 KDM5D EIF1AY MAP7 METRN TPSAB1 TMEM158 HS2ST1 PMP22 AGR2 APOD CD9 CHAC1 GRIA2 TFF3 YBX3 RAPSN GFAP DDX3Y DSP NPEPL1 FASN LGR5 NRGN ZBTB18
PPP3CA CRLF1 LOXL1 TESC LTF SPOCK1 IGFBP1 LTBP2 NTS OVGP1 DDAH1 CPS1 LGALS1 LTBP1 SRC CHKB MACROD1 SIRT3 BSG TECR PTP4A3 AKAP7 PCP4 RAMP1 APOC1
IKBKE STXBP2 E2F2 NSMF MLPH EML3 NPM3 MAP3K5 PLPP2 SLCO4A1 JCHAIN ATP2A2 RPS5 CHST2 CTSH SOX9 GGA1 ADCY1 MYBPC1 SERPINF1 LMNB2 SKIC2 MT3 HERPUD1 PAPSS1
MICAL2 HMGB3 GNG11 COXFA4 ABCF1 LRFN4 IPO13 PRKCZ VTCN1 PENK SNRNP70 SH3BGRL PPA2 KRAS DES SYNM EFR3A ST3GAL5 PRKCB TSPO MB CENPM PTPRD PKP1 TPI1
PLA2G7 F3 CIT FOXF2 EREG ADAM9 CPA3 ABCC4 MAN1A2 SCARB1 POU2AF1 MAD2L1 MPC2 ZMIZ1 FLNC PTP4A2 RXRA TULP4 FADS1 TMEM165 DOCK4 RAD21 AKR1B1 ACSM3 SLC29A1
BASP1 INSIG1 SSX2IP RAB26 NOTCH2 AXL CCND2 TBX3 MTCL1 MYB CKM FGL1 ITGB3BP H2AZ1 REG1A MET CRYM RIN2 NDRG2 HMG20B MYBL1 SKP2 LYN LBR PSPH
ARPP19 COMMD8 TPD52L1 ENO3 TAF2 ADAMDEC1 HDC GGCT DGKZ TRPM4 SUB1 MYL1 DKFZP586I1420 PEX6 DLG5 MYOC TARDBP MCM7 NUDCD3 EFHD2 NKX3-1 AKT1 CTNNB1 WIF1 GAPDH
PRRC2A SREBF1 HS3ST1 SORBS2 SLC37A4 COL4A5 THAP12 DNMT1 INPP5A NPY TNNI2 HBQ1 HPGD SPINK1 ANO3 MYO6 SLC7A5 AGAP1 RNASE2 C4BPA ADGRB2 CYP1B1 PDIA4 AGPAT5 HDHD5
MRTFB MCUB DVL1 CDK8 PFKL TGFB1 APBA2 SUGP2 ANGEL2 CDC45 PSD3 FTH1 MS4A1 DDN BAD MBD3 IRAG2 MCTP1 KLHDC3 CBX3 RAB40B PLCB3 PAXIP1 ACTR3B HP
MIOS ACSL5 DESI1 ELN UGT2B17 CCNL2 TAC3 RABL6 BIN1 CDC25B CYFIP1 TMEM14A LSS CST4 PLD3 SLC4A2 ALDH2 USP9Y PGC GPM6A KCNJ4 CYRIB CKS2
